Set: diethylstilbestrol-2567
Species: Homo sapiens
Database: Harmonizome dataset CMAP Signatures of Differentially Expressed Genes for Small Molecules
Set type: small molecule perturbation
Association: gene-small molecule associations by differential expression of gene following small molecule perturbation
Measurement: gene expression by microarray

Increased expression (100):
- ZSCAN18 (zinc finger and SCAN domain containing 18)
- PDE4B (phosphodiesterase 4B)
- AP2S1 (adaptor related protein complex 2 subunit sigma 1)
- MCM3AP (minichromosome maintenance complex component 3 associated protein)
- ZC3H7B (zinc finger CCCH-type containing 7B)
- CNNM2 (cyclin and CBS domain divalent metal cation transport mediator 2)
- DYNC2H1 (dynein cytoplasmic 2 heavy chain 1)
- HNRNPH1 (heterogeneous nuclear ribonucleoprotein H1)
- ZNF155 (zinc finger protein 155)
- CASP2 (caspase 2)
- FLJ11292
- CRABP2 (cellular retinoic acid binding protein 2)
- CLIP4 (CAP-Gly domain containing linker protein family member 4)
- PAPSS2 (3'-phosphoadenosine 5'-phosphosulfate synthase 2)
- INO80B (INO80 complex subunit B)
- FHL1 (four and a half LIM domains 1)
- IFT54 (intraflagellar transport 54)
- HIF1AN (hypoxia inducible factor 1 subunit alpha inhibitor)
- FGL1 (fibrinogen like 1)
- KRT6B (keratin 6B)
- FLRT1 (fibronectin leucine rich transmembrane protein 1)
- MARK2 (microtubule affinity regulating kinase 2)
- AP2A2 (adaptor related protein complex 2 subunit alpha 2)
- KHSRP (KH-type splicing regulatory protein)
- WWP2 (WW domain containing E3 ubiquitin protein ligase 2)
- PFKFB2 (6-phosphofructo-2-kinase/fructose-2,6-biphosphatase 2)
- GNA11 (G protein subunit alpha 11)
- COPE (coat protein complex I subunit epsilon)
- DNAJB12 (DnaJ heat shock protein family (Hsp40) member B12)
- ACADS (acyl-CoA dehydrogenase short chain)
- LIG4 (DNA ligase 4)
- GNG11 (G protein subunit gamma 11)
- TRD (T cell receptor delta locus)
- ALDH1B1 (aldehyde dehydrogenase 1 family member B1)
- LPAR1 (lysophosphatidic acid receptor 1)
- PDGFB (platelet derived growth factor subunit B)
- INCENP (inner centromere protein)
- AGTR1 (angiotensin II receptor type 1)
- TMEM8B (transmembrane protein 8B)
- AHCYL2 (adenosylhomocysteinase like 2)
- STRN3 (striatin 3)
- CMAHP (cytidine monophospho-N-acetylneuraminic acid hydroxylase, pseudogene)
- GCNT3 (glucosaminyl (N-acetyl) transferase 3, mucin type)
- RRP1B (ribosomal RNA processing 1B)
- LMF1 (lipase maturation factor 1)
- TLK1 (tousled like kinase 1)
- ZNF614 (zinc finger protein 614)
- KCNN1 (potassium calcium-activated channel subfamily N member 1)
- FN1 (fibronectin 1)
- H2AC18 (H2A clustered histone 18)
- GGA1 (golgi associated, gamma adaptin ear containing, ARF binding protein 1)
- ICAM5 (intercellular adhesion molecule 5)
- CPQ (carboxypeptidase Q)
- ZMYND8 (zinc finger MYND-type containing 8)
- CD6 (CD6 molecule)
- BGLAP (bone gamma-carboxyglutamate protein)
- ARHGEF9 (Cdc42 guanine nucleotide exchange factor 9)
- CDK17 (cyclin dependent kinase 17)
- CD84 (CD84 molecule)
- PDE4DIP (phosphodiesterase 4D interacting protein)
- DHRS7 (dehydrogenase/reductase 7)
- CDC25C (cell division cycle 25C)
- EPS8L1 (EPS8 signaling adaptor L1)
- CSNK1G1 (casein kinase 1 gamma 1)
- ZFYVE9 (zinc finger FYVE-type containing 9)
- CHST4 (carbohydrate sulfotransferase 4)
- EML2 (EMAP like 2)
- PLCD1 (phospholipase C delta 1)
- DNAJC6 (DnaJ heat shock protein family (Hsp40) member C6)
- PKP4 (plakophilin 4)
- PPP2R3B (protein phosphatase 2 regulatory subunit B''beta)
- MEFV (MEFV innate immunity regulator, pyrin)
- COMMD4 (COMM domain containing 4)
- TNFRSF12A (TNF receptor superfamily member 12A)
- VAMP4 (vesicle associated membrane protein 4)
- HNRNPU (heterogeneous nuclear ribonucleoprotein U)
- KLHL18 (kelch like family member 18)
- STON1 (stonin 1)
- GSN (gelsolin)
- CCPG1 (cell cycle progression 1)
- NDRG2 (NDRG family member 2)
- TBXA2R (thromboxane A2 receptor)
- HYAL2 (hyaluronidase 2)
- ICOSLG (inducible T cell costimulator ligand)
- ACOX1 (acyl-CoA oxidase 1)
- SLC11A1 (solute carrier family 11 member 1)
- GLI3 (GLI family zinc finger 3)
- GAP43 (growth associated protein 43)
- TRA (T cell receptor alpha locus)
- FUT6 (fucosyltransferase 6)
- PLA2G7 (phospholipase A2 group VII)
- WDR1 (WD repeat domain 1)
- MTMR8 (myotubularin related protein 8)
- ANTXR1 (ANTXR cell adhesion molecule 1)
- SCARB2 (scavenger receptor class B member 2)
- NQO1 (NAD(P)H quinone dehydrogenase 1)
- PLSCR3 (phospholipid scramblase 3)
- CASP4 (caspase 4)
- EVA1B (eva-1 homolog B)
- DCAF13 (DDB1 and CUL4 associated factor 13)

Decreased expression (98):
ADM, ALDH2, AOPEP, ARID5A, ATF3, BBC3, BBOF1, BHLHE41, BICRA, C1orf56, C22orf46P, C8orf44, CBX8, CDON, CELP, CEP295, CEP97, CNKSR2, CPTP, CRYGC, CTNNBIP1, CTSO, CXCL2, DHRS3, DUSP8,
EEF1A2, ELOA2, ENO2, ENO3, FAM131A, FAM13C, FBXO31, FGF6, FLJ21369, FLT4, FMOD, GABRA4, GNG3, GPNMB, GPR3, GRPR, H1-6, H2AC13, H2AC14, HAMP, HRH2, HSPA2, HYMAI, IL11RA, IL12RB1,
INO80D, ITGA2, ITGA7, ITGAX, JAM3, KIAA0319L, KIF1B, KLHL36, LAX1, LIME1, LOXL3, LRRC23, LY6D, NAA80, NCKAP1L, NKX3-2, NOL10, NOL12, OLR1, PBX3, PCBP4, PDLIM2, PIPOX, PKD1L1-AS1, PLA2G1B,
PLOD2, POM121, PPFIA4, PRR7, PTGIR, PTGS2, RIN2, SEZ6L2, SH2D3C, SLC16A2, SLC2A5, SLC6A8, SLC9A3, STX11, TMEM45A, TNRC6B, TRIM36, TRIM9, UCN, VWA1, WDR33, ZNF280A, ZNF552
